Gene set: GATA5 KO MOUSE GSE47425 CREEDSID GENE 413
Species: Mus musculus
Database: Enrichr library TF Perturbations Followed by Expression
Study: GSE47425
Set type: genes differentially expressed after knockdown, knockout, mutation or overexpression of the named gene
Resource: http://www.ncbi.nlm.nih.gov/geo/

Up-regulated or higher (126):
Gp1bb, Esm1, Cd300lf, Lilrb4a, Scart1, DEFB4A, Tnfrsf13c, Ccdc62, Bpifa1, Myh7, Oscp1, Casp4, Cd19, Hddc2, Lst1, Tbc1d10c, Nr3c2, Cd79a, Fyb1, Nrgn, Ppbp, Fos, Serpina7, Ccdc122, Haao,
Rpgr, Blm, Dhtkd1, Rfx5, Ctsw, Pf4, Ltf, Sft2d3, Defb1, Sat2, Acvr2a, Cirbp, Cd300lb, Tmem40, Efcab7, Kctd14, Samhd1, Abcc4, Zfand4, Hpcal4, Stx11, Gna14, H1f2, Mir22hg, Ntan1,
Acap1, Tpd52l1, Ptpn20, Btla, Tlr1, Zbtb22, Mthfd1, F5, Tubb1, Clec12b, Trim5, Crispld1, Cdh26, Irag2, Adamdec1, Fam120aos, Cntn1, Aldh5a1, Slc38a6, Pdk1, Thy1, Alox12, Ms4a1, Uqcc5, Parp11,
Sybu, Slc35d2, Zgrf1, Lrguk, Treml1, Ttc6, Ap4m1, Dnah12, Tspyl4, Adamts20, Alb, Pate4, Blk, Cd72, Pou2af1, Spink8, Fkbp1b, Efhc2, St6galnac5, Ttr, Cd79b, Cdc14b, Lacc1, ADGRE4P, Col20a1,
Fga, Chac1, Ofd1, Sell, Pih1d2, Cckar, Cuzd1, Ptpn22, Fcmr, Carns1, Bank1, Scara3, Slc25a53, Ctse, Tmem203, Ackr4, Cldn23, Mansc1, Plac8, Poln, Egr1, Ppil6, Clec1b, Klrd1, Crisp1,
Hspb6

Down-regulated or lower (317):
Tppp3, Apbb1, Pum1, Mrpl45, Tnxb, Il5, Cfd, Gria1, Nt5dc2, Chtf8, Tinagl1, Usp12, Gpbp1, Nudt3, Nos3, Hspa8, Bnc1, Oplah, RPS4XP3, Atf5, Zc3h11a, St3gal2, Nfe2l1, Itgb1bp1, Sfrp2,
Tfec, Sp3, Nudt21, Xtbd1, Pcp4l1, Pkp4, Zbed4, Mrps6, Hilpda, Pcdh17, Cemip2, Fn1, Hsp90ab1, Gpc3, Sftpb, Pdpk1, Prg4, Grap, Por, Aldh1a2, Sh3gl3, Muc1, Tecr, Lgmn, Pank3,
Lap3, Rhou, Mfap2, Synm, Shank3, Rock2, Spns1, Fxyd1, Emcn, Cd48, Stk33, Eif3b, Hspa12b, Cxcr4, Slc29a1, Fam13a, Gprin3, Mettl24, Ccdc25, Gabarapl1, Afg2b, Kif5b, Adap2, P4ha1, Blcap,
Znfx1, Chordc1, Dnajc3, Rab32, Heph, Rasl11a, Luzp1, Hyal2, Csrp1, Pfdn1, Ergic2, Camk1, Ccl17, Gp2, Igfbp2, Klhl29, Nr1d1, Lrat, Ubn1, Elf2, Mapkapk2, Aspn, Drap1, Hsp90aa1, Stard10,
Gnb2, Cct7, Cdc42bpb, Galnt2, Dbt, Ehmt2, Cdkn1a, Matn4, Nbeal1, Zkscan3, Foxj1, Mfap4, Cdc42ep1, Sfmbt2, Ppp1ca, Cldn25, Cnn1, Galnt18, Swi5, H2bc13, Phax, Pprc1, Rnf216, Id1, Kars1,
Cdr2, Dnaja1, Samd12, Ctsd, Ube2l6, Nr1h3, Mrps18a, Enpp5, Lrrn4, Rnf169, Hspa1a, Agap3, Lmo4, Slc4a2, C1qa, Phlda3, Zcchc24, Mafg, Wwtr1, Add1, Chchd2, Map7d1, Mkks, Cebpa, Upk3b,
Cdkn2d, Stip1, Igip, Eif5a, Mis12, Tie1, Npc1, Uso1, Npr3, Atg101, Atp6v1f, Mef2a, Bag3, Rbp1, Mbd1, Bach2, Zc3h15, Cacybp, AHSA2P, Dapk1, Ppp1r14c, Mlf2, Tagln, Scoc, Fcgrt,
Tspan4, Arf5, Ptprr, Naa16, Vcp, Klhl42, Cldn18, Bax, Crybg1, Tmc6, Prmt5, P3h3, Pecam1, Git1, Creld2, Gpx3, Zfpm2, Jup, Pkn2, Ppp4c, Myl9, Hspe1, P4hb, Plcxd3, Fcgr4,
Ube2c, Poglut3, Dynll1, Sertad2, Ap2s1, Lgals9, Gpihbp1, Hsp90b1, Fxr2, Pamr1, Kctd10, Adipoq, Msln, Bcam, Rbmxl2, Ccdc117, Aamp, Rnf125, Rb1cc1, Lrp4, Dnajb1, Bsg, Smarcc1, Rabac1, Tk2,
Timm13, Glmp, Fkbp2, Ube2s, Chka, Rhog, Mrpl18, Actb, Ssr2, Rras2, Ctsz, Stbd1, Pmepa1, Irak2, Nutf2, Get3, Psmc5, Fabp1, Ubxn1, Tns2, Cd99l2, Smagp, Klf11, Acvrl1, Serpinh1,
Thbs3, Scube2, Mgat2, Hspd1, Psap, Pkd1, Plin3, B4galt4, Gabarap, Hmgb1, Acin1, Apoe, Kmt2a, Muc16, Rras, Phf10, Dnajb14, Traf2, Cbx6, Zmym1, Mta2, Mrtfa, Ranbp9, Acot1, Selenon,
Dnttip2, Cd34, Arrb1, Gata5, Reg3g, Pus7, Cyp26b1, Kat5, Ccnd2, Rnf167, Aqp1, Manf, Elfn1, Ddit4, Rin2, Prex1, Cavin2, Hsph1, Ago2, Ltbp4, Tgfb3, Bst2, Ccnk, Rasip1, Cpeb1,
Psma4, Plec, Ormdl3, Dusp14, Tnfrsf25, Alkbh8, Fblim1, Hspa1b, Skic2, C1qc, Anxa8, Vasp, CLCA3P, Ang, Cyp1a1, Ccnt1, S1pr1
